Organism: Homo sapiens
Source: Harmonizome dataset NIBR DRUG-seq U2OS MoA Box Gene Expression Profiles
Set type: drug perturbation
Association: gene-drug perturbation associations by differential expression of gene following drug perturbation
Measurement: gene expression by RNA-seq

Increased expression (123):
- RPS16 (ribosomal protein S16)
- TGFB1I1 (transforming growth factor beta 1 induced transcript 1)
- UBC (ubiquitin C)
- NDUFA11 (NADH:ubiquinone oxidoreductase subunit A11)
- RPS15 (ribosomal protein S15)
- KRT18 (keratin 18)
- MYL2 (myosin light chain 2)
- SNU13 (small nuclear ribonucleoprotein 13)
- LMNA (lamin A/C)
- STOML2 (stomatin like 2)
- HSPB1 (heat shock protein family B (small) member 1)
- TAGLN (transgelin)
- NDUFB10 (NADH:ubiquinone oxidoreductase subunit B10)
- ATOX1 (antioxidant 1 copper chaperone)
- ZNF90 (zinc finger protein 90)
- FAU (FAU ubiquitin like and ribosomal protein S30 fusion)
- PSMB3 (proteasome 20S subunit beta 3)
- RPS7 (ribosomal protein S7)
- RPS5 (ribosomal protein S5)
- IMPDH2 (inosine monophosphate dehydrogenase 2)
- CST3 (cystatin C)
- SNRPA (small nuclear ribonucleoprotein polypeptide A)
- TPM2 (tropomyosin 2)
- GNG5 (G protein subunit gamma 5)
- RRP9 (ribosomal RNA processing 9, U3 small nucleolar RNA binding protein)
- RPL37A (ribosomal protein L37a)
- RPL31 (ribosomal protein L31)
- PLEC (plectin)
- RPL15 (ribosomal protein L15)
- ROMO1 (reactive oxygen species modulator 1)
- UQCC3 (ubiquinol-cytochrome c reductase complex assembly factor 3)
- MLF2 (myeloid leukemia factor 2)
- VPS35L (VPS35 endosomal protein sorting factor like)
- TIMP1 (TIMP metallopeptidase inhibitor 1)
- PTOV1 (PTOV1 extended AT-hook containing adaptor protein)
- GSTP1 (glutathione S-transferase pi 1)
- KEAP1 (kelch like ECH associated protein 1)
- CSNK2B (casein kinase 2 beta)
- THOC6 (THO complex subunit 6)
- KRT17 (keratin 17)
- PCOLCE (procollagen C-endopeptidase enhancer)
- TBCB (tubulin folding cofactor B)
- MVP (major vault protein)
- TNNI3 (troponin I3, cardiac type)
- DNAJC8 (DnaJ heat shock protein family (Hsp40) member C8)
- SLC12A7 (solute carrier family 12 member 7)
- LGALS1 (galectin 1)
- DDTL (D-dopachrome tautomerase like)
- CD59 (CD59 molecule (CD59 blood group))
- RPLP2 (ribosomal protein lateral stalk subunit P2)
- P4HB (prolyl 4-hydroxylase subunit beta)
- POLR2L (RNA polymerase II, I and III subunit L)
- PGRMC2 (progesterone receptor membrane component 2)
- RPL27A (ribosomal protein L27a)
- PRAF2 (PRA1 domain family member 2)
- DDIT4 (DNA damage inducible transcript 4)
- RPL18A (ribosomal protein L18a)
- SEC14L5 (SEC14 like lipid binding 5)
- TIMM17B (translocase of inner mitochondrial membrane 17B)
- PPDPF (pancreatic progenitor cell differentiation and proliferation factor)
- CD151 (CD151 molecule (Raph blood group))
- SNRPD2 (small nuclear ribonucleoprotein D2 polypeptide)
- DMKN (dermokine)
- MICALL1 (MICAL like 1)
- NDUFA9 (NADH:ubiquinone oxidoreductase subunit A9)
- LAMTOR1 (late endosomal/lysosomal adaptor, MAPK and MTOR activator 1)
- RPL41 (ribosomal protein L41)
- CADM4 (cell adhesion molecule 4)
- PLRG1 (pleiotropic regulator 1)
- PES1 (pescadillo ribosomal biogenesis factor 1)
- RPS27 (ribosomal protein S27)
- MICALL2 (MICAL like 2)
- UCK2 (uridine-cytidine kinase 2)
- TNNT1 (troponin T1, slow skeletal type)
- EIF4E2 (eukaryotic translation initiation factor 4E family member 2)
- PKMYT1 (protein kinase, membrane associated tyrosine/threonine 1)
- CDC20 (cell division cycle 20)
- ZNRD2 (zinc ribbon domain containing 2)
- HMGA1 (high mobility group AT-hook 1)
- TERT (telomerase reverse transcriptase)
- BCAR1 (BCAR1 scaffold protein, Cas family member)
- TIMM8B (translocase of inner mitochondrial membrane 8 homolog B)
- KCNN4 (potassium calcium-activated channel subfamily N member 4)
- GPC1 (glypican 1)
- FUOM (fucose mutarotase)
- NDUFA13 (NADH:ubiquinone oxidoreductase subunit A13)
- POLR2E (RNA polymerase II, I and III subunit E)
- EIF2S3 (eukaryotic translation initiation factor 2 subunit gamma)
- APEH (acylaminoacyl-peptide hydrolase)
- AXL (AXL receptor tyrosine kinase)
- HDGF (heparin binding growth factor)
- SHISA5 (shisa family member 5)
- MFGE8 (milk fat globule EGF and factor V/VIII domain containing)
- PEX14 (peroxisomal biogenesis factor 14)
- JUND (JunD proto-oncogene, AP-1 transcription factor subunit)
- SLC25A6 (solute carrier family 25 member 6)
- SNX8 (sorting nexin 8)
- TAGLN2 (transgelin 2)
- TMEM9 (transmembrane protein 9)
- DHPS (deoxyhypusine synthase)
- POLR2F (RNA polymerase II, I and III subunit F)
- SRMS (src-related kinase lacking C-terminal regulatory tyrosine and N-terminal myristylation sites)
- CRYAB (crystallin alpha B)
- PRMT1 (protein arginine methyltransferase 1)
- EIF5AL1 (eukaryotic translation initiation factor 5A like 1)
- VAPA (VAMP associated protein A)
- SEC61A1 (SEC61 translocon subunit alpha 1)
- BLVRB (biliverdin reductase B)
- CCDC12 (coiled-coil domain containing 12)
- RNF114 (ring finger protein 114)
- DOK7 (docking protein 7)
- KRT81 (keratin 81)
- RHOG (ras homolog family member G)
- ATP5ME (ATP synthase membrane subunit e)
- PGP (phosphoglycolate phosphatase)
- WASHC4 (WASH complex subunit 4)
- SNRPB (small nuclear ribonucleoprotein polypeptides B and B1)
- OLFML3 (olfactomedin like 3)
- RUNX1 (RUNX family transcription factor 1)
- PPP1R9B (protein phosphatase 1 regulatory subunit 9B)
- PDGFC (platelet derived growth factor C)
- JOSD1 (Josephin domain containing 1)
- NAA60 (N-alpha-acetyltransferase 60, NatF catalytic subunit)

Decreased expression (154):
DHRS2, ACTG1, DPH7, COA4, STMN1, YBX1, SDF2L1, FSTL1, SERF2, JTB, COX7A2L, CCDC167, TGIF1, SPPL2A, RPS28, PPM1G, POTEF, BRK1, MIEN1, WHR1, RPS8, PKM, MRGBP, ID1, VPS72,
EIF3B, PEX2, ENO1, PKP4, XPO5, RPL29, CLPTM1L, GTF3C2, SUMO2, PSME4, HNRNPAB, PCLAF, SCPEP1, RPL10A, TSEN34, EIF1, USP1, C1orf122, IGFBP7, HNRNPDL, IDH1, NAT10, LAMTOR5, CDK4, GCN1,
MRFAP1, MRPL13, CDIPT, COX7A2, GOLGB1, ATP6V0C, KMT2E, NCBP2AS2, FTH1, RPL34, TMED9, UBLCP1, MTCH1, HNRNPD, RBM19, SNX12, SIVA1, RPS17, TMED3, PRDX1, NFIB, RPL6, TSPAN5, ADI1, SACK1D,
TPI1, HDAC1, TPGS2, TMEM98, SLC35B1, MTFMT, LY6E, S100A10, AHCYL1, USP9X, COX14, ARPC1A, RAB43, TAF7, TOMM34, UXT, RPL9, TPT1, PSMD9, DNAAF5, ERH, DUSP7, ARPC2, ALDH9A1, TPM1,
MOXD1, FAF1, TARDBP, IL17RA, OIP5, NUP62, BHLHE40, LTAP1, PMF1-BGLAP, TOMM5, ZNF71, SPTLC1, EIF4G2, SSRP1, PTMA, CHMP2B, MYCBP2, KCTD10, ACAD9, ACTN1, PDLIM7, ARHGEF10L, NFKBIA, LRPAP1, SNRPC,
MRPS2, PGK1, RACGAP1, LAPTM4B, SPARC, HLA-B, DYNLL1, THRAP3, STIP1, IGBP1, ATP6AP1, DYNC1H1, GPX4, MPLKIP, DDHD2, URI1, HNRNPM, GLRX, PRDX5, AHCY, CCDC142, FHL2, PI4KA, RPL8, CELF1,
RHOT1, MED14, UBE3A, COA3

Gene list: DA-59-ZD74_0.1uM
Dose=0.1uM, Bosentan, Endothelin ETB Receptor Antagonists;Endothelin ETA Receptor Antagonists targeting EDNRA, EDNRB (Novartis, 104865)
Link: https://pubchem.ncbi.nlm.nih.gov/compound/104865
